CPC017 MCF7 24H-m-3m3fbs-10.0
Homo sapiens, Enrichr library LINCS L1000 Chem Pert

Set type: genes differentially expressed after treatment with a drug or compound
Resource: https://clue.io/

Up-regulated or higher (8):
RITA1, PPFIBP2, NRIP3, TEX10, PPIA, CEP76, SLC27A3, FERMT2

Down-regulated or lower (16):
AAK1, AMZ2, BAHD1, CAPNS1, CAPRIN1, CD7, DCTN5, DNTTIP2, EID1, EIF4B, HADHA, ZNF862, ZPBP, ZSCAN12, ZSCAN16, ZYX
